Organism: Homo sapiens
Source: Enrichr library LINCS L1000 Chem Pert
Set type: genes differentially expressed after treatment with a drug or compound
Resource: https://clue.io/

Up-regulated or higher (35):
AMMECR1, ANO1, CA12, CA2, CCL20, CD59, CDKN1B, CLU, CRABP1, CXCL5, CXCL8, DEFB1, EGF, GOLGA8A, GOLGA8B, KLK7, LAMP2, LCN2, LITAF, MAP7, MMP9, MYO6, NOTCH2NLA, PERP, PIK3IP1,
PLAGL1, PROM1, SCGB1D2, SCGB2A1, SCGB2A2, SFRP1, SPP1, TFPI, TXNIP, VTCN1

Down-regulated or lower (21):
ASS1, CDC25A, CHAC1, CHEK1, CTSZ, CYP1B1, DACH1, DDIT4, FHL1, FN1, G0S2, GBP1, ID1, ID3, KLF4, LOX, MAT2A, NID1, PMAIP1, PTGDS, RRS1

Gene set: LJP006 LNCAP 3H-ZSTK-474-10
